# BRD-K55489373

Organism: Homo sapiens
Source: Harmonizome dataset LINCS L1000 CMAP Chemical Perturbation Consensus Signatures
Set type: small molecule perturbation
Association: gene-small molecule associations by differential expression of gene following small molecule perturbation
Measurement: gene expression by L1000 assay

Increased expression (205):
PSMB9, RNASEH2B, PSRC1, IFIT5, ZMYM6, POLE3, PTPN22, AKAP5, BCKDHB, MRPL22, RSAD2, IFNG, CDK8, DEPDC1, ARL6IP5, TMEM209, TRIM13, APIP, GPR65, CD48, GLMN, TFEC, NDUFB1, DHRS7B, LDAF1,
CLASP2, XAF1, PRIM2, RLIG1, CXCL11, CXCR6, PLGRKT, MRPL44, STX8, SMIM8, SP4, CKS2, ATP5MJ, DSCC1, CD53, TFAM, APOBEC3G, HSPA14, CCR5, GZMA, MILR1, SLC14A1, PIK3R1, SLIRP, TUBD1,
VRK1, C1orf54, KIT, C9orf40, HMGB1, RRAGB, CXCL10, ADAMDEC1, TMEM126B, DNAJC12, CUL2, ATP5PO, UBE2N, GZMK, HLA-DRB1, ITGB3BP, TCEAL1, ST6GALNAC2, IFIT1, CYB5R4, SKP1, KLF5, CST7, PUS7L, RPP30,
GM2A, RMI1, ZFAND1, EXTL2, IFIT3, MRPL35, MED18, RANBP6, IFI44, RTP4, DDX60, CD244, TAS2R4, AURKA, MRPL48, CDKAL1, NUDT21, MED27, SLC25A12, PACC1, PLEKHF1, LINC00339, AIMP1, COA3, COX16,
SAMSN1, OSGEPL1, MRAP, ANKRD46, MAD2L1, POU4F2, CEP295, RNLS, RAB27A, GATA2, PTPRCAP, RPL26L1, CCDC69, MRPL40, POP4, CHUK, PFDN4, CCDC25, AP3S1, MTPAP, KPNA3, ACP5, SS18L2, CD84, NDUFA9,
POLG2, IL7, IFI44L, PTTG3P, SPACA1, PDLIM3, PLN, XCL1, GSTCD, MAP3K7, DLEU1, MRPL57, ZBED8, TRIAP1, SMG8, CCNB1, LINC02249, MIS18BP1, FERRY3, PFN2, COX7A2L, TTC13, LATS1, EED, TRAT1,
EVI2A, COX11, HERC6, DNAJC15, WDR76, TTC33, CYTL1, LSM3, TRIM48, ZNF415, ALOX5AP, TMEM11, IL2RB, NSL1, SDHAF3, ATP8B4, BANK1, HLA-DRA, GPD1L, ALG6, ABCB7, NDUFA1, UNC5C, PPIH, LRRC40,
CDH3, OTULINL, SNRPF, POLR3K, HERC3, CD69, MED21, CDC27, KRR1, POLR1D, GIN1, NDUFS3, ZCCHC4, BNIP3, EIPR1, COMMD8, CD160, RERGL, VDAC3, PCP4, STAT4, NDUFB7, ENPP4, FASTKD1, PRIM1,
MFF, TMEM38B, SLF2, ENTPD1, MIPEP

Decreased expression (143):
ARID5B ADGRG1 SOX4 KLF6 SPTBN2 MRTFA LDLR SERPINE1 PELI1 SYNE2 NCOR2 CDV3 TPR MCL1 GAL3ST1 ARHGEF11 FXYD2 HSP90B1 TRIB1 SREBF2 SMG9 HIVEP1 TMEM151B NPIPA1 TSC22D3
DNAJB2 HNRNPDL MNT HSPA6 NEDD9 PFKFB3 SIN3B BHLHE40 LRP1 LSR DGKA KIAA0513 CRYBA4 WASF2 PER2 NUDC PKD1P1 MICALL1 PRR36 PDGFB AACS SPMAP2 ATOSB R3HDM4 PSAP
MYBL2 MAP1S LAMA3 WIZ PLK3 ACTN4 SOX13 STRN4 COL5A3 SPTLC2 GARS1 SEMA3C CSNK1E SMOX IGF2BP2 BCKDK ZYX CTSD SLC3A2 PRRC2C MGLL U2AF2 EEIG1 MYO1E UBAP2L
SBF1 SLIT1 PFKFB4 PIM1 CHSY1 ATP6V0C ARHGEF2 EWSR1 SUPT6H GOLGB1 HERPUD1 IGF1R SMARCC1 SLC12A9 NBEAL2 CYB5R3 RNF24 PRRC2A PLEC RGS6 PTBP1 SOX2 MLEC ZFAND5 PCIF1
CEBPB SBNO2 FAM222B CAMTA2 IGF2R CASKIN2 JUND CLIP3 PPP1R15A PLCG1 SCAMP4 CYTH2 CAPNS1 ATF4 MAP3K9 PIK3R2 DNM1 TNK2 MAPK7 TGOLN2 RNPEPL1 CNOT3 TMEM214 DMWD MICAL3
CEMIP2 BACH1 CBX1 BLTP2 SH3BP5 KDM5C SF3A1 PTOV1 XBP1 CHST3 LMNA MARK2 EPS8L3 KDM2A PLXNB3 TMEFF1 KDM4B TCF7L1
